Organism: Mus musculus
Source: BioGRID ORCS
Library: CRISPRn library in CRISPR-StAR vector (Elling, 2024) (CRISPRn, knockout, Cas9)
Format: Pool, negative selection
Genes scored: 20461
Analysis: CRISPR-StAR–MAGeCK analysis pipeline
Hit criterion: Score.1 (Log2FC) < -3.0 AND Score.2 (RRA score) >= 10.0
Study: Uijttewaal ECH (2024), PMID 39681701

Hits (477):
Rpl37a Rpl8 Rpl35 Psmb4 Rpl15 Rpl35a Rrm2 Rpl13a Psmb5 Rpl27a Rpl21 Rpsa Hnrnpk Rpl17 Rps15 Gm22109 Rpl4 Rrm1 Ran Polr2l Rpl7a Kpnb1 Pcna Rpl32 Eef2
Rpl23 Gm25212 Rpl6 Rpl10 Rps3 Rpl24 Eef1a1 Psmb1 Rpl36 Rps29 Rps14 Cct3 Rps23 Rplp2 Snu13 Rpl9 Rpl14 Prpf8 Rnu6 Pold2 Rps20 Rpl26 Psma7 Pola1 Psmb7
Fau Rack1 Ddx49 Rps23rg1 Srsf2 Pold1 Rpl23a Rpl5 Tuba1b Hspa5 Rpl7 Rps13 Rps24 Rps3a1 Brf1 Nle1 Psma6 Dnajc9 Kmt5a Snrpd3 Rps28 Gm26391 Psma4 Rps6 Rps17
Eif5b Rpl12 Polr2e Ufd1 Rabggtb Exosc6 Nol9 Srsf1 Sf3b3 Plk1 Ruvbl2 Birc5 Phb2 Rps8 Cdc73 Srsf3 Eif4a1 Cct2 Eif2s3x Rps27 Rpl37 Polr1b Polr2c Supt16 Qars1
Rpl38 Dut Rps10 Gm26504 Nars1 Eif4e Rpl35rt Cdc20 Aldoa Dhx33 Exosc10 Exosc4 Chek1 Mepce Atp2a2 Gm12070 Eif2s1 Rps27a Nup93 Eif5a Psma3 Rpl18 Pfn1 Abce1 Bub3
Vcp Hars1 Sf3b5 Orc5 Rps18 Aurka Sf3a3 Rpl11 Ddx54 Smu1 Cdc6 Rpl19 Eif2b2 Eif2b4 Cct6a Nup205 Sf3b4 Polr3h Cct4 Utp23 Donson Rad9a Rac1 Rrn3 Pola2
Rps7 Prpf19 Alg1 Polr1f Farsa Pisd Gtpbp4 Eif2s2 Gars1 Ssu72 Snrpf Usp39 Wdr82 Prpf6 Rsl24d1 Stx5a Tubb5 Aars1 Hspa9 Rps4x Chmp4b Potefam3a Psmd6 Eif3i Espl1
Ss18l2 Nudc Tsen54 Tsr2 Sod1 Pop7 Dhps Gm10413 Clp1 Ddx41 Dkc1 Mdm2 Psmg4 Timm10 Rpl10a Cpsf3 Myc Snrpb Cnot3 Ppp1cb Nop2 Nubp1 Cdk1 Cdk9 Cdk4
Hnrnpu Tut1 Psma5 Psma1 Psmc4 Psmd12 Gm49450 Rrp1 Eif3f Eif5 Uba1 Rps16 Ddx3x Sf3b1 Exosc7 Mcm7 Banf1 Vmp1 Vmn1r253 Cdc45 Prc1 Nucleolin Cdc23 Polr2g Iars1
Zfp1003 Xab2 Tars1 Phf5a Dtymk Taf3 Rpa3 Nipbl Rnpc3 Sdad1 Polr2b Polr1c Psmc5 Utp6 Ttk Trappc1 Lsm7 Top3a Eef1e1 Slc39a7 Wdhd1 Psmd4 Rps6-ps4 Bysl Rpl34
Nop58 Cct8 Nus1 Polr2f Cse1l Nsf Ddx56 Bms1 Rpa1 Eif2b5 Eif2b1 Kat5 Pes1 Rps15a Las1l Polr3e Thg1l Mis18a Kars1 Gm25018 Psma2 Rpl36a Cct7 Usp7 Wee1
Ruvbl1 Pop5 Ddb1 Prpf38b Wdr55 Emg1 Ppan Vhl Puf60 Hspa8 Ciao3 Copa U2af2 Mars1 Alg2 Trmt112 Gm7361 Prpf4 Ecd Sart3 Psmb3 Ddx23 Lrr1 Kif11 Trappc8
Abt1 Orc1 Txnl4a Mfap1b Ddx51 Sap30bp Cdc16 Chaf1a Gtf3c5 Lsm4 Anapc1 Rad51 Usp37 Nifk Pfdn2 Wars1 Polr2a Kif4 Osgep Ccnb1 Cpsf1 Nip7 Snrpg Gm12191 Hmgb1
Kif23 Vars1 Rpl18a Utp15 Polr3b Tomm40 Nxf1 Atp6v0c Nom1 Rpp40 Cdk7 Mbtps1 Ints9 Tcp1 Pmpcb Gm14632 Nuf2 Ssrp1 Naa25 Gnl3 Vps25 Sf1 Pop1 Pole2 Eif2b3
Dtl Btbd35f18 Gpx4 Rfc5 Potefam3b LTO1 Thoc2 Prelid3b Txnrd1 Scfd1 Eif4a3 Uba52 Wdr75 Gnb1l Mastl Rplp1 Eftud2 Crnkl1 Atp6v1a Gtf3c1 Rplp0 Gfer Sfi1 Nelfb Eif1
Tbcc Taf1 Polr1e Orc3 Rptor Dhx38 Eprs1 Sec61a1 Rpl39 Polr1a Gtf2h2 Clns1a Nfs1 Ttf1 Kif18b Gps1 Guk1 Atp2b1 Noc2l Thap12 Taf1d Psmd14 Dhdds Tubgcp3 Psmb6
Eif3c Ndc80 Npm1 Ddx19a Nop9 Fermt2 Wdr43 Gm10058 Snrnp40 Cebpz Gins2 Xpo1 Anapc11 Wdr46 Snrpd2 Zbtb11 Pi4ka Ints4 Ect2 Rbbp6 Snip1 Polr1h Dhx8 Bud13 Bop1
Tonsl Isg20l2 Dcaf1 Cenatac Dync1i2 Ddx21 Atp6v1b2 Thoc5 Mcm6 Rbx1 Mtrex Mdn1 Ppil2 Prelid1 Polr1d Rbm39 Rcl1 Pdcd11 Upf1 Nup85 Lsm2 Snrnp70 Trappc3 Csnk1a1 Polr2h
Dbr1 Nat10 Srp14 Hinfp Utp18 Prpf31 Pole Nup107 Polr3a Mrto4 Ppp1r12a Gspt1 Rsl1d1 Ticrr Utp3 Kat8 Ddost Urb1 Psmc3 Supt5 Dna2 Ppwd1 Cdipt Dnmt1 Sf3a1
Ndor1 Pggt1b

Screen: Cell-essential genes in YUMM1.7
The authors screened for genes whose KO resulted in decreased proliferation in the Yumm1.7 450R mouse melanoma cell line using CRISPR-StAR
Cells: YUMM1.7 (Melanoma Cell Line)
Setup: Timecourse, 14 Days
Phenotype: cell proliferation
